AC-28-RT00_0.1uM
Homo sapiens, Harmonizome dataset NIBR DRUG-seq U2OS MoA Box Gene Expression Profiles

Dose=0.1uM, N-[(3S)-3-amino-4-fluorobutyl]-N-[(1R)-1-[1-benzyl-4-(2,5-difluorophenyl)imidazol-2-yl]-2,2-dimethylpropyl]-2-hydroxyacetamide, Kinesin-Like Spindle Protein (KSP, Eg5) Inhibitors;Antimitotic Drugs targeting KIF11 (Novartis, 42641862)

Link: https://pubchem.ncbi.nlm.nih.gov/compound/42641862
Set type: drug perturbation
Association: gene-drug perturbation associations by differential expression of gene following drug perturbation
Measurement: gene expression by RNA-seq

Increased expression (623):
CDC20, PFN1, TIMP1, MT2A, HRNR, KRT18, TGM2, HMGA1, PHLDA2, SLC3A2, LGALS3BP, SDC4, PLEC, RANGAP1, ADRM1, PPP1R14B, KRTAP2-3, PDLIM4, RPS19BP1, ARPC4-TTLL3, TAGLN, LSM7, EXTL3, SMAGP, ZYX,
RRP9, VGF, ETV4, GNG5, UPP1, TBCB, DVL1, RPL28, KRT17, CAVIN1, LINC02762, MRPS34, RPL37A, EPHA2, TIMM13, RANBP1, OAZ1, SH3BGRL3, ITGA3, SNRPB, IMPDH2, RHOC, BOP1, RPP21, CSRP1,
PXDN, CD59, SRMS, NOP16, SEC61A1, HSPA8, CLMB, ARFGAP1, MT1E, CCNI, SNU13, RPS28, PLAUR, EIF6, RPS2, NUP93, GAPDH, CDC42EP1, KIFC3, IRAK1, NELFB, EXOSC4, MRPL12, YDJC, SPHK1,
MFSD2B, TOMM40, IMP4, EIF4EBP1, CIB1, SLC52A2, TMEM147, PHB2, TSPO, QSOX1, LMNA, ZNF593, RHOG, CAPN15, S100A6, CLUH, GSTP1, RHOF, MAP2K3, TXNRD2, CIAO2B, EVA1A, PI4KB, RRP1B, EFHD2,
SYTL3, LAMTOR1, NLE1, RNF145, MT1H, PPIB, PRMT1, PIEZO1, DNMBP, FASTKD4, SLC7A5, ATP6V0B, EIF3G, TANK, EIF5AL1, RALY, RBM14-RBM4, NIBAN2, PHC2, GPATCH4, SSR3, IPO4, SPNS1, FOSB, HSD17B10,
PPP1R18, TRAF1, GALE, CNN2, BCL2L1, SNRNP70, FXYD5, RNASEH1, HGS, LIMK2, FOSL1, WDR46, TROAP, MTLN, UBTD1, NLRP3, CSNK2B, MAFF, PIH1D1, RSL1D1, FBXW5, ERCC1, TRIB3, MED15, TMEM205,
IFRD2, SMTN, DUSP7, AVPI1, ARC, MT1X, ZNRD2, SLC39A3, NAA10, TRPM2, TIMM50, NOP2, PFDN2, GDF15, SNRPD2, EMILIN2, MYDGF, TEAD4, NOC2L, SSNA1, PLPP2, PES1, RPS15, WDR74, EHD1,
PRR11, MRPS2, ATAD3B, CENPB, IMPDH1, SYDE1, CLTB, STX1A, BCL2L12, TRAF7, CSRNP1, ATOX1, ACD, GRINA, AHSA1, AXIN1, APEH, UQCC3, CLPTM1, SCAMP3, ATG101, KLF16, MAPKAPK2, KCNN4, SEMA7A,
PIMREG, ARMC6, TAGLN2, MRPL13, RPL8, ITGB5, BAK1, GRWD1, IL11, EIF3C, MLF2, NEDD4L, POLR3H, FARSA, CCNB1, ENTR1, HMOX2, FKBP2, VPS28, COX8A, PLOD3, NUDC, NFKBIE, NME1, CLIC1,
SERTAD1, PPAN-P2RY11, PCSK7, LTBR, CD151, TIMM44, C8orf33, RPS11, FAAP20, B4GALT2, CHPF, MDH2, DMWD, SELENOW, AMPD2, FSCN1, S100A2, PEF1, RUVBL2, PDCD11, MAPKAPK3, TMEM109, TRMT61A, SSBP4, GPR3,
SCYL1, MRPL4, CORO1C, PRELID1, MYO1E, TAF10, LSR, STUB1, DHX37, POLR2C, TPM2, AAK1, LETM2, ZNF787, NECTIN2, KRT34, FOXD1, UBB, LRWD1, IFITM3, CDC34, LRFN4, HSF1, DYNLL2, TOR4A,
LY6E, SELENON, CD44, C11orf68, DAPK3, TRIOBP, PLEKHM2, COPE, MICALL1, MRPS18A, OGFR, NCLN, HYAL2, TMEM222, KIF22, AURKAIP1, C19orf33, SSR2, NOP53, HSPBP1, COMMD5, DCXR, PRR5, MYEOV, ATP5F1D,
HSP90AB1, PUS1, SLC35F6, AXL, CST3, SLC27A4, MGAT4B, CDC42EP2, RPL29, PMPCA, CORO7-PAM16, MRTO4, CCDC86, SERPINB2, RBM38, RPL18A, TINAGL1, MOGS, ERCC2, CTTN, ZNF316, IDH3G, MCAT, PLOD1, TPD52L2,
TRMT112, NDUFA13, PSMB3, RNASEK, UBE2M, GIT1, CCL20, GSK3A, MAP1S, BCAP31, POLR1D, TACC1, S100A9, YIF1A, CD320, UBL7, FJX1, DDX56, MZT2A, ABHD14A-ACY1, CCL3, COTL1, NOSIP, MYL9, TWNK,
TOMM34, JMJD6, SH3GL1, ALPL, TMBIM6, RPLP2, DUS1L, GUK1, TRMU, E4F1, XPO6, GNL1, PIM3, ELOVL1, ALG3, ZMYND19, NOC4L, LAMB3, AUP1, ZNFX1, SUGP1, MCL1, UCK2, C19orf53, RBM42,
FLNA, NHP2, DCTPP1, GAK, SNX8, NDUFS8, PVR, PYCR1, TMEM120B, CXXC1, IER2, ZC3H12A, SLC25A22, ODF2, RELB, UBALD2, MZT2B, WDR1, EEF1AKMT4, MBOAT7, PPM1F, CSK, POLRMT, COX6B1, KISS1,
BYSL, ARHGDIA, CARMIL2, PTRH1, PPP1R15A, MAGI1, CTU2, SEC24C, PTGES3L-AARSD1, GPSM1, RNF26, FUS, N4BP3, PTPRF, BCAT2, FLNC, RNASEH2A, POLDIP3, GAS2L1, CALM3, URM1, GJB3, ELOA, TM4SF1, LRRFIP1,
YWHAB, NFKB2, HLA-E, MCRS1, RRP12, UBA52, NTMT1, DMKN, GADD45GIP1, DHX30, PQBP1, TNFRSF12A, SUN2, DNLZ, NSUN5, RNF126, EIF4G1, FLYWCH1, CBX6, SUMF2, TOLLIP, SZRD1, MOGAT1, TP53RK, UTP18,
MAP7D1, AGPAT2, GPBAR1, OCIAD2, F12, SRRT, GDPD5, OTUB1, SLC35F2, DDX49, PSMD3, MRPL54, PPIE, EGLN2, CUEDC1, ZNF296, GNB1L, OSBP2, MLXIP, UBE2S, POLR2F, INF2, TMUB1, HPCAL1, SLCO4A1,
PSMC5, CTNS, UNC13D, C6orf15, NDUFS7, SEMA4B, MPG, DDX39A, CYB5R3, ELOF1, TAPBP, P4HB, GNA11, IL32, PSMD8, WDR43, SLC35C1, CYBC1, PSMD4, APOE, ASGR1, POMGNT1, IDH3B, TWF2, QTRT1,
PDRG1, MMP9, PSMC4, TSSC4, PUF60, SBNO2, KCNH8, TMEM200A, PLXNA2, SYNJ2, STRN4, LAMC2, AEBP1, CIAO1, GEMIN7, PCNX3, SEPTIN9, LPXN, VASP, PPP1R16A, TADA3, BAD, CCAR2, TGFB1, BCKDK,
CSNK1D, MRPS26, DRAXIN, PPY, THAP4, IL18, KIF2C, TNFAIP1, ITM2C, SF3B4, ITPA, LRRC59, FURIN, PRR7, TBKBP1, SLC1A5, PITX1, GRK6, PLK1, RIN3, SMYD5, MRPL30, SSR4, SMARCB1, TRPC4AP,
SIRT7, TNIP1, RPS5, MUL1, C11orf24, POLR3D, ARFRP1, BCAR1, TNFAIP3, KRT81, RPL14, MYL12A, PI4K2A, SCG5, GET3, PSMD2, POTEF, MTHFD1, WWC1, GTPBP6, SLC39A13, RFTN1, GIPC1, LZTR1, MAF1,
PA2G4, RPS6KB2, ARFGAP2, ARHGAP4, ATAD3A, BIN3, WDR13, DLGAP4, ADAT3, ACTN4, GET4, EXT1, CORO1B, NOP10, FARS2, EBNA1BP2, RNF181, SNAPC4, NOP58, SLC19A1, UQCRC1, SLC7A1, MROH6, TUBB4B, TTC9B,
WDR18, SMG5, APRT, NINJ1, DVL3, MAFG, CTNNBL1, ABHD17A, BOLA2B, CATSPER1, LEMD2, BCL3, HGH1, ETV5, CDH4, RFNG, DOHH, LMNB2, CSTB, ASPSCR1, HM13, CCDC85B, TRAF4

Decreased expression (807):
EDN2, TPM1, DHRS2, MAGED1, PCLAF, CLPTM1L, RRM2, STMN1, TOP2A, CPA4, PLCXD1, TRIR, TPT1, GABARAP, SMIM29, EEF1A1, TMSB4X, CALM2, CCNG1, HSPA1A, MUSK, TMEM37, ACKR3, ARL6IP1, PDLIM1,
TMSB15B, LOXL4, RIMS3, BMP4, CXCL14, NREP, CKS1B, SCD, MTHFD2, RPS4X, FSTL1, MAP1B, MAB21L4, MCM6, JPT1, PCLO, FEN1, MELK, SLBP, WDR76, ADGRG1, AKT3, WNT11, BEX3, ERBIN,
DUT, ZCCHC24, PHLDB2, CDC6, ATRX, RPS23, LRRC37B, GNAS, IMPA2, SUMO2, ELAVL1, TMEM106C, KPNA2, VMP1, APOBEC3B, RPL5, MAGED4B, GPX8, RHOBTB3, MCM3, TMX1, BNIP3L, AMIGO2, RPL34, HADH,
YWHAQ, CBX3, CNIH1, SMAD6, ANP32B, ZNF260, TRO, CDKN1B, MN1, PDXK, FAM111A, SERPINE2, CDC42EP3, STARD4, RPS12, RPS27A, SH3BGRL, GLO1, PRKDC, SNRPG, SLC38A2, RPS8, P4HA2, KTN1, TP73,
UBE2C, GXYLT1, HNRNPA2B1, C1QTNF12, NFKBIA, SRSF3, ERG28, UNK, MYH10, PINK1, ARLN, BRK1, TARDBP, ZNF281, ZDHHC4, GTPBP2, ANXA10, ANXA5, GLIPR2, SIVA1, EID1, IDH2, POLR3GL, TPGS2, GINS2,
RPL17-C18orf32, PGRMC1, NAP1L1, MAGEF1, COX14, EXOC5, RPS7, CDK2AP1, PRAME, NEURL1B, GXYLT2, LAPTM4B, ESCO2, TYMS, IFT52, ZBED11, SRP54, CSTF1, NR2C2, PPP1CC, UCP2, LMCD1, RPL7, MATR3, NCOR1,
TOP2B, UQCRQ, RPL11, NPC2, EMB, NDUFB2, C1orf198, HNRNPDL, CENPW, RPL12, SRP14, RNF11, ZKSCAN2, HMGN1, USP34, IER5, PHF20L1, TCEAL2, RPL13A, AP3S1, AKR7A2, ALDH9A1, MRPL33, GADD45B, KIF20B,
CALM1, DSN1, ASIC1, EIF4A2, NIN, NDUFS2, RBM3, VPS72, MRPL57, TMEM107, ATP1B1, GSN, NCKAP1, RPS3A, RHOA, ITGAE, MSMO1, C19orf81, POLR2B, GNPTAB, TAF9, CROT, SEPTIN3, MASTL, RPL27A,
CDC23, FOLR2, RNF187, PTMA, FEM1B, RAB2B, NACA, HRCT1, FANCG, GINS1, RAB11FIP4, MXD3, AHNAK2, SUN3, PER3, NDN, CFH, HEBP1, SAV1, PEX2, WDHD1, BAG2, RPS13, BEST1, UBE2I,
HAPLN1, WNT5A, CHD1L, PARP14, CNN3, EPS15, CDK4, EIF3I, RUSC1, NUDT15, STRADA, ERH, FIS1, CISD2, TTC9C, TRIM5, GLYAT, DNMT1, RNF138, GINS3, MCM7, RPL3, GSTM4, TSEN34, SRSF2,
RPS15A, KANSL1, CIRBP, SH3D19, ENO2, ZNF395, SNX2, OAT, RAB7B, CDC45, BLOC1S6, TYW2, CMAS, PALLD, RAB11FIP1, TRIM16, AP1M2, GLS2, TICRR, KIF3C, EIF4G2, SAC3D1, ARL6IP5, CHML, CXXC5,
CDC25C, REXO5, SDR39U1, CIC, HACD3, TAF7, TUFT1, HNRNPD, RPS20, PDHX, SGCB, LIMS1, HSD17B4, NXN, MAGEA1, ABLIM1, DNAJC1, TEDC2, PPFIA1, RMI2, SIN3A, EIF2A, FTH1, PFN2, ZFHX4,
MTA3, GPBP1, EIF3L, DHX9, PHTF1, PARP1, YWHAH, MAPK1, COX7A2, PARD6G, ASH2L, AKR1B1, COMMD3-BMI1, ARL3, SPG21, TUBA1C, PXMP2, URI1, HAUS2, TBC1D5, BEX4, EIF3F, TOMM7, PPIA, TMEM187,
TSPAN3, UQCRH, UXT, MPC2, GMNN, CSE1L, PDZD8, DBI, LONP1, PTP4A3, CPNE3, DAND5, ACAA2, ATPAF1, TOPBP1, HINT1, CBFA2T2, CARHSP1, PLCD1, CALD1, CDC42BPA, TMEM230, HAGHL, ANAPC15, JUND,
RPS6, TCP11L1, CENPM, TM2D3, FAM20C, AKIP1, COA1, GTPBP3, TSPAN6, MRPL53, MYCBP2, TMED10, FANCI, OGFRL1, ZNF90, RASSF4, CYB5A, TFDP2, SHOC1, NBEAL1, SMCHD1, LAMA5, EXOC2, GABARAPL2, PGK1,
TMEM255A, TMEM41B, SCCPDH, HNRNPA3, PCNA, SUPT16H, SIAH1, BRD3, ACBD4, SNAP29, CCDC34, CBX5, RBM5, USP25, TFG, ARHGEF40, EPDR1, TNS3, KIAA1671, PKN1, HSBP1, FARP1, RPS17, LRIG1, NCK2,
ARPP19, ZNF704, CYCS, MYO5A, XPO1, RNF213, NDRG3, WNT6, COMMD6, ATP5PF, OXCT1, SRD5A1, MAPK1IP1L, MESD, KRT10, LPIN1, CFL2, CCDC25, SALL2, RPL23A, UQCRHL, SMC4, TAF11, CRYAB, SGPL1,
MTURN, RHEB, PGRMC2, SLC25A3, AP1G1, KHDRBS1, KREMEN2, SSC4D, SNX12, MRFAP1, TMEM106B, MORF4L1, PPP3CA, WBP1, CBX2, SND1, YEATS2, PRDX3, WDR26, RPL23, SNX5, ID1, B2M, BLM, VEZF1,
POLA2, MB21D2, CCNL2, JMJD7-PLA2G4B, SYT17, HNRNPR, COMMD3, CAPZA1, CKAP5, CHMP2B, ATP5PB, CLSPN, OIP5, HBP1, TTF2, DCBLD1, RPL6, FOXS1, VAMP1, DDX1, RPS3, DDX50, GDE1, SF3B1, ANXA7,
PABPC1, C9orf72, SLTM, MCAM, ZNF627, DNAJB1, RRM1, ELOVL6, FYTTD1, LARP6, DDB2, COMMD7, PDIA6, DDX17, LRRN1, RPL10A, YAE1, OSTC, PGM1, IDS, ARL8A, CABLES2, HAUS4, ZMYM3, UBE2J1,
RPL9, CLIC3, NMT2, PTPRA, CPLANE1, CAV1, GTF3A, HYLS1, NHSL2, HUNK, D2HGDH, TMPO, OLA1, TPST2, OSBPL10, CENPN, TELO2, ZNF623, RAB15, NUMB, GSTZ1, UBTD2, KANK2, EEF1D, DCLRE1B,
CIAO2A, SLC35E2B, ZNF251, SH3BP5, FAM114A1, CHMP1B, RHOBTB1, CREBBP, HMGN2, FKBP3, TM2D2, FKBP1B, CSDC2, POLR1A, IFT20, MBNL1, R3HCC1L, SKP1, PET117, MRPL48, NOTCH3, SARAF, CLTC, ZNF664, EMP2,
RPN2, C18orf32, DPYSL2, UNG, LDHB, MOV10, CDKN2D, IRF2BP2, DENND5B, STAU1, STAT1, HSD17B8, EPOR, GSDME, ELOVL5, CENPI, EEF1AKMT2, CREB3L4, PRXL2C, APLP2, OGDHL, ARHGAP29, COL16A1, CNBD2, CCNG2,
ENOSF1, ARFGAP3, CHCHD2, MTUS1, CDKN2C, UBE2H, HNRNPF, SMG1, ZBED8L, TRPM4, CCDC12, FAM133B, ARHGEF17, WDR91, NEFL, CCDC28A, DPYSL3, LCOR, AMPH, TCEAL6, HERC2, SV2A, METTL23, ZXDB, BOLA3,
RAD54L, ATMIN, PPIC, HINT3, TGFB2, TEAD2, CCDC80, RFC5, TPR, HDAC5, PITPNB, HDHD2, KRT80, FAM107B, DPEP2, NEMP1, VIM, FDFT1, IGSF9, CCBE1, MAP1LC3B, EI24, EDIL3, USP9X, ZNF608,
ORC6, SLC35A1, FAM229B, SRSF9, VDR, LDLRAD4, RRM2B, GSDMD, PFDN1, RFC4, JPH4, USP24, SDC2, COL12A1, TUBGCP5, SERPINF2, MED21, PPA1, GATAD2B, PHF1, FIGN, SPARC, UQCRB, MAGEA4, GABRA5,
BAIAP2L1, KMT2E, ABCD4, RNF141, ZNF528, ZC4H2, AZIN2, RANBP9, TRIM13, APOOL, TRAM1, KCNK1, IDH1, REEP1, SRSF10, GHITM, CEP70, SLC25A15, USP21, CCP110, NIPSNAP3A, MYD88, PEPD, NSA2, CAMK4,
PTPN2, QPRT, RARRES2, CTR9, CLU, TMPRSS4, COX6C, FUCA2, ETAA1, MTPN, KIF11, DZIP1, FAM8A1, ERAP1, SRFBP1, CS, CDK1, RSF1, HMX2, ACO1, SMAD4, CCT6A, ZWILCH, PAPOLA, RCCD1,
PEBP1, RAD51, TRIP12, STX17, GUCY1A2, CANX, UBE2E3, MBTPS1, BBS7, CAMTA1, HMGB2, TIMELESS, ABCD3, PEX11B, CHCHD1, SPIRE2, GNPAT, PBX1, TEF, RRAGD, PRKRA, CTNNA1, MOB1A, ASPH, TUBB,
ELMO2, WLS, DPY30, MRS2, PPP1R2, EPB41L4B, EHD2, ALOX5, SMIM19, FZD2, NMRK1, C11orf71, ZFAND6, CLPX, FHL2, REST, COG7, PDE7A, KDELR3, KAT14, SEL1L, GOLM1, MMP24, PDPN, NUDT13,
LPCAT3, PNPLA4, SRR, SET, TCF7L2, TMEM14A, DUSP11, ARHGAP10, CEP152, CMTM8, ABHD10, PLCE1, TRIM4, RAB31, DNAJB2, LIN54, FNIP1, CSDE1, HSPA12A, ANO2, PTGES2, USP1, ERV3-1, CZIB, KDM2B,
ARPIN-AP3S2, NTAN1, RPE, RPS16, SOD1, SVIP, ALPP, PHF20, LRRC28, UBR7, GABRB3, AXIN2, KLHL23, S1PR3, ZNF487, C11orf58, MCUR1, CDC42SE2, MKKS, ILDR2, KIF2A, ANXA1, PKN2, CCDC43, LAMTOR4,
SPSB4, POLR3B, MYO3A, NUSAP1, PDCD5, DYSF, ATP9B
